# Cortex RNA M47 Module (Bisque4) PMID26900923

Organism: Mus musculus
Source: Enrichr library HDSigDB Mouse 2021
Set type: gene signatures collected for Huntington's disease research
Resource: https://www.hdinhd.org/

Genes (71):
- Ipo13 (importin 13)
- Mthfr (methylenetetrahydrofolate reductase)
- Golga2 (golgin A2)
- Usp36 (ubiquitin specific peptidase 36)
- Osbpl7 (oxysterol binding protein-like 7)
- Rela (Rela proto-oncogene, NFKB subunit)
- Igdcc4 (immunoglobulin superfamily, DCC subclass, member 4)
- Lamb2 (laminin, beta 2)
- Gys1 (glycogen synthase 1, muscle)
- Trpc2 (transient receptor potential cation channel, subfamily C, member 2)
- Notch1 (notch 1)
- Glis2 (GLIS family zinc finger 2)
- Fads6 (fatty acid desaturase domain family, member 6)
- Wdr91 (WD repeat domain 91)
- Ppp1r13l (protein phosphatase 1, regulatory subunit 13 like)
- Myo10 (myosin X)
- Prr14 (proline rich 14)
- Pcif1 (phosphorylated CTD interacting factor 1)
- Dennd1a (DENN domain containing 1A)
- Dchs1 (dachsous cadherin related 1)
- Abcc10 (ATP-binding cassette, sub-family C member 10)
- Plxnb2 (plexin B2)
- Itpr3 (inositol 1,4,5-triphosphate receptor 3)
- Vsir (V-set immunoregulatory receptor)
- Ell (elongation factor RNA polymerase II)
- Abcd1 (ATP-binding cassette, sub-family D member 1)
- Hspg2 (perlecan (heparan sulfate proteoglycan 2))
- Notch3 (notch 3)
- Clcn7 (chloride channel, voltage-sensitive 7)
- Nacc2 (nucleus accumbens associated 2, BEN and BTB (POZ) domain containing)
- Arap1 (ArfGAP with RhoGAP domain, ankyrin repeat and PH domain 1)
- Crtc2 (CREB regulated transcription coactivator 2)
- Lrp5 (low density lipoprotein receptor-related protein 5)
- Hdac6 (histone deacetylase 6)
- Nod1 (nucleotide-binding oligomerization domain containing 1)
- Pld2 (phospholipase D2)
- Nup188 (nucleoporin 188)
- Arhgef40 (Rho guanine nucleotide exchange factor 40)
- Sprtn (SprT-like N-terminal domain)
- Plxnb1 (plexin B1)
- Ggn (gametogenetin)
- Pcnt (pericentrin (kendrin))
- Mtss2 (MTSS I-BAR domain containing 2)
- Tns1 (tensin 1)
- Syne2 (spectrin repeat containing, nuclear envelope 2)
- Amigo3 (adhesion molecule with Ig like domain 3)
- Thbs3 (thrombospondin 3)
- Mical1 (microtubule associated monooxygenase, calponin and LIM domain containing 1)
- Ctif (CBP80/20-dependent translation initiation factor)
- Zbtb49 (zinc finger and BTB domain containing 49)
- Celsr1 (cadherin, EGF LAG seven-pass G-type receptor 1)
- Cnnm2 (cyclin M2)
- Lamc3 (laminin gamma 3)
- Acsf3 (acyl-CoA synthetase family member 3)
- Lmbr1l (limb region 1 like)
- Myo7a (myosin VIIA)
- Urb1 (URB1 ribosome biogenesis 1 homolog (S. cerevisiae))
- Brf1 (BRF1, RNA polymerase III transcription initiation factor 90 kDa subunit)
- Plekha7 (pleckstrin homology domain containing A7)
- Als2cl (ALS2 C-terminal like)
- Cntrob (centrobin, centrosomal BRCA2 interacting protein)
- Brpf3 (bromodomain and PHD finger containing, 3)
- Dhx38 (DEAH-box helicase 38)
- Hic2 (hypermethylated in cancer 2)
- Plcb3 (phospholipase C, beta 3)
- Msi1 (musashi RNA-binding protein 1)
- Sned1 (sushi, nidogen and EGF-like domains 1)
- Ccdc157 (coiled-coil domain containing 157)
- Sfi1 (Sfi1 homolog, spindle assembly associated (yeast))
- Mfap2 (microfibrillar-associated protein 2)
- Smg5 (SMG5 nonsense mediated mRNA decay factor)

Study: PMID:26900923
